Organism: Homo sapiens
Source: Harmonizome dataset Tahoe Therapeutics Tahoe 100M Perturbation Atlas
Set type: drug perturbation
Association: gene-drug perturbation associations by differential expression of gene following drug perturbation
Measurement: gene expression by RNA-seq

Increased expression (100):
- FNDC3B (fibronectin type III domain containing 3B)
- MYH9 (myosin heavy chain 9)
- HNRNPA1 (heterogeneous nuclear ribonucleoprotein A1)
- ZNF292 (zinc finger protein 292)
- EEF2 (eukaryotic translation elongation factor 2)
- DST (dystonin)
- EEF1A1 (eukaryotic translation elongation factor 1 alpha 1)
- KMT2C (lysine methyltransferase 2C)
- TRIO (trio Rho guanine nucleotide exchange factor)
- SUPT5H (SPT5 homolog, DSIF elongation factor subunit)
- FUS (FUS DNA/RNA binding protein)
- MB21D2 (Mab-21 domain containing 2)
- HNRNPA2B1 (heterogeneous nuclear ribonucleoprotein A2/B1)
- TMSB4X (thymosin beta 4 X-linked)
- SPAG9 (sperm associated antigen 9)
- MAP4K4 (mitogen-activated protein kinase kinase kinase kinase 4)
- ZEB2 (zinc finger E-box binding homeobox 2)
- ITGAV (integrin subunit alpha V)
- MYO10 (myosin X)
- SF3B1 (splicing factor 3b subunit 1)
- HSP90AB1 (heat shock protein 90 alpha family class B member 1)
- ANKRD33B (ankyrin repeat domain 33B)
- UPP1 (uridine phosphorylase 1)
- YBX1 (Y-box binding protein 1)
- NONO (non-POU domain containing octamer binding)
- TSC22D2 (TSC22 domain family member 2)
- SRP54 (signal recognition particle 54)
- THBS1 (thrombospondin 1)
- PABPC1 (poly(A) binding protein cytoplasmic 1)
- APP (amyloid beta precursor protein)
- YES1 (YES proto-oncogene 1, Src family tyrosine kinase)
- IMMP2L (inner mitochondrial membrane peptidase subunit 2)
- RPL3 (ribosomal protein L3)
- MACF1 (microtubule actin crosslinking factor 1)
- YWHAE (tyrosine 3-monooxygenase/tryptophan 5-monooxygenase activation protein epsilon)
- YAP1 (Yes1 associated transcriptional regulator)
- KDM6A (lysine demethylase 6A)
- FIP1L1 (factor interacting with PAPOLA and CPSF1)
- PICALM (phosphatidylinositol binding clathrin assembly protein)
- BHLHE40 (basic helix-loop-helix family member e40)
- RAPGEF2 (Rap guanine nucleotide exchange factor 2)
- UBR5 (ubiquitin protein ligase E3 component n-recognin 5)
- ZFAND3 (zinc finger AN1-type containing 3)
- HDAC9 (histone deacetylase 9)
- RPL5 (ribosomal protein L5)
- SEMA3C (semaphorin 3C)
- DDX3X (DEAD-box helicase 3 X-linked)
- APLP2 (amyloid beta precursor like protein 2)
- NFKBIA (NFKB inhibitor alpha)
- PSMD11 (proteasome 26S subunit, non-ATPase 11)
- RAD23B (RAD23 nucleotide excision repair protein B)
- ADGRL2 (adhesion G protein-coupled receptor L2)
- NCKAP1 (NCK associated protein 1)
- RBM20 (RNA binding motif protein 20)
- ANP32A (acidic nuclear phosphoprotein 32 family member A)
- MMP1 (matrix metallopeptidase 1)
- PPP1R12A (protein phosphatase 1 regulatory subunit 12A)
- CORO1C (coronin 1C)
- ANXA5 (annexin A5)
- WDR43 (WD repeat domain 43)
- LUC7L3 (LUC7 like 3 pre-mRNA splicing factor)
- CANX (calnexin)
- LAMC1 (laminin subunit gamma 1)
- SAMD4A (sterile alpha motif domain containing 4A)
- EIF4G1 (eukaryotic translation initiation factor 4 gamma 1)
- PHIP (PHIP subunit of CUL4-Ring ligase complex)
- HNRNPA3 (heterogeneous nuclear ribonucleoprotein A3)
- HNRNPDL (heterogeneous nuclear ribonucleoprotein D like)
- FEM1C (fem-1 homolog C)
- SET (SET nuclear proto-oncogene)
- TPM3 (tropomyosin 3)
- RBM33 (RNA binding motif protein 33)
- EIF3E (eukaryotic translation initiation factor 3 subunit E)
- GASK1B (golgi associated kinase 1B)
- TENM2 (teneurin transmembrane protein 2)
- CALR (calreticulin)
- C1QBP (complement C1q binding protein)
- RBPJ (recombination signal binding protein for immunoglobulin kappa J region)
- SEMA3E (semaphorin 3E)
- ANXA1 (annexin A1)
- FAM168A (family with sequence similarity 168 member A)
- COL5A2 (collagen type V alpha 2 chain)
- QKI (QKI, KH domain containing RNA binding)
- RPS12 (ribosomal protein S12)
- SFPQ (splicing factor proline and glutamine rich)
- ZBTB35 (zinc finger and BTB domain containing 35)
- NDUFV2 (NADH:ubiquinone oxidoreductase core subunit V2)
- NPM1 (nucleophosmin 1)
- TTC28 (tetratricopeptide repeat domain 28)
- PDGFC (platelet derived growth factor C)
- HUWE1 (HECT, UBA and WWE domain containing E3 ubiquitin protein ligase 1)
- DNAJC5 (DnaJ heat shock protein family (Hsp40) member C5)
- LOC112694756 (uncharaterized LOC112694756)
- DCUN1D4 (defective in cullin neddylation 1 domain containing 4)
- HNRNPH3 (heterogeneous nuclear ribonucleoprotein H3)
- HSPA8 (heat shock protein family A (Hsp70) member 8)
- SNRNP200 (small nuclear ribonucleoprotein U5 subunit 200)
- SUB1 (SUB1 regulator of transcription)
- MKLN1 (muskelin 1)
- ENAH (ENAH actin regulator)

Decreased expression (100):
- HSPA5 (heat shock protein family A (Hsp70) member 5)
- GAPDH (glyceraldehyde-3-phosphate dehydrogenase)
- VIM (vimentin)
- HSP90AA1 (heat shock protein 90 alpha family class A member 1)
- NUCKS1 (nuclear casein kinase and cyclin dependent kinase substrate 1)
- TOP2A (DNA topoisomerase II alpha)
- MARCKS (myristoylated alanine rich protein kinase C substrate)
- CDH10 (cadherin 10)
- CADM2 (cell adhesion molecule 2)
- GNAS (GNAS complex locus)
- PEG10 (paternally expressed 10)
- RPS16 (ribosomal protein S16)
- PCDH9 (protocadherin 9)
- HCN1 (hyperpolarization activated cyclic nucleotide gated potassium channel 1)
- RPS24 (ribosomal protein S24)
- LOC102724023 (glutamine amidotransferase class 1 domain containing 3B)
- ARL6IP1 (ARL6 interacting reticulophagy regulator 1)
- RPLP1 (ribosomal protein lateral stalk subunit P1)
- MYL12B (myosin light chain 12B)
- IRF2BP2 (interferon regulatory factor 2 binding protein 2)
- TPT1 (tumor protein, translationally-controlled 1)
- PCLO (piccolo presynaptic cytomatrix protein)
- RBM25 (RNA binding motif protein 25)
- CDH19 (cadherin 19)
- RBMS3 (RNA binding motif single stranded interacting protein 3)
- HS3ST5 (heparan sulfate-glucosamine 3-sulfotransferase 5)
- RTN3 (reticulon 3)
- FOXP2 (forkhead box P2)
- SMCHD1 (structural maintenance of chromosomes flexible hinge domain containing 1)
- YWHAB (tyrosine 3-monooxygenase/tryptophan 5-monooxygenase activation protein beta)
- MEIS2 (Meis homeobox 2)
- SNX6 (sorting nexin 6)
- MRPS30 (mitochondrial ribosomal protein S30)
- RPS8 (ribosomal protein S8)
- CSE1L (chromosome segregation 1 like)
- CDH6 (cadherin 6)
- GARS1 (glycyl-tRNA synthetase 1)
- ERBB4 (erb-b2 receptor tyrosine kinase 4)
- YWHAZ (tyrosine 3-monooxygenase/tryptophan 5-monooxygenase activation protein zeta)
- TNRC6B (trinucleotide repeat containing adaptor 6B)
- RTN4 (reticulon 4)
- WASF2 (WASP family member 2)
- PPIG (peptidylprolyl isomerase G)
- COL3A1 (collagen type III alpha 1 chain)
- VCL (vinculin)
- LDHA (lactate dehydrogenase A)
- SLC30A8 (solute carrier family 30 member 8)
- BSG (basigin (Ok blood group))
- SMC4 (structural maintenance of chromosomes 4)
- GPC3 (glypican 3)
- SGO2 (shugoshin 2)
- PAFAH1B1 (platelet activating factor acetylhydrolase 1b regulatory subunit 1)
- ASH1L (ASH1 like histone lysine methyltransferase)
- COL1A2 (collagen type I alpha 2 chain)
- HSPB1 (heat shock protein family B (small) member 1)
- AK1 (adenylate kinase 1)
- ACTN4 (actinin alpha 4)
- DEK (DEK proto-oncogene)
- UBB (ubiquitin B)
- CBFA2T2 (CBFA2/RUNX1 partner transcriptional co-repressor 2)
- PSMA7 (proteasome 20S subunit alpha 7)
- G2E3 (G2/M-phase specific E3 ubiquitin protein ligase)
- TPR (translocated promoter region, nuclear basket protein)
- HSP90B1 (heat shock protein 90 beta family member 1)
- FTL (ferritin light chain)
- ADNP (activity dependent neuroprotector homeobox)
- PARD3B (par-3 family cell polarity regulator beta)
- NALF1 (NALCN channel auxiliary factor 1)
- HMGB1 (high mobility group box 1)
- GOLGA4 (golgin A4)
- PRTG (protogenin)
- CDK12 (cyclin dependent kinase 12)
- SF3B2 (splicing factor 3b subunit 2)
- ATP1B3 (ATPase Na+/K+ transporting subunit beta 3)
- BTBD3 (BTB domain containing 3)
- ERC2 (ELKS/RAB6-interacting/CAST family member 2)
- CNRIP1 (cannabinoid receptor interacting protein 1)
- EIF4G3 (eukaryotic translation initiation factor 4 gamma 3)
- BMPR2 (bone morphogenetic protein receptor type 2)
- HOOK3 (hook microtubule tethering protein 3)
- EIF1 (eukaryotic translation initiation factor 1)
- NDFIP1 (Nedd4 family interacting protein 1)
- RPL12 (ribosomal protein L12)
- RLF (RLF zinc finger)
- RPL28 (ribosomal protein L28)
- SYNE2 (spectrin repeat containing nuclear envelope protein 2)
- MIS18BP1 (MIS18 binding protein 1)
- CDC42BPA (CDC42 binding protein kinase alpha)
- RPS19 (ribosomal protein S19)
- ZSWIM6 (zinc finger SWIM-type containing 6)
- INTS6 (integrator complex subunit 6)
- TOP1 (DNA topoisomerase I)
- KNL1 (kinetochore scaffold 1)
- BPTF (bromodomain PHD finger transcription factor)
- FBXO17 (F-box protein 17)
- SMURF2 (SMAD specific E3 ubiquitin protein ligase 2)
- KIF4A (kinesin family member 4A)
- TUBA1B (tubulin alpha 1b)
- TJP1 (tight junction protein 1)
- PATJ (PATJ crumbs cell polarity complex component)

Set: Ferulic acid_NCI-H661
Ferulic acid perturbation in NCI-H661 cell line (Tahoe Therapeutics)
